# BRD-K58698715_4-Methoxy-2-(4-propoxy-phenyl)-quinazoline BRD-K58698715_MCF7_24.0_h_10.0_um

Organism: Homo sapiens
Source: Harmonizome dataset LINCS L1000 CMAP Signatures of Differentially Expressed Genes for Small Molecules
Set type: small molecule perturbation
Association: gene-small molecule associations by differential expression of gene following small molecule perturbation
Measurement: gene expression by L1000 assay

Increased expression (30):
CIAO3, CPE, DLX2, SORL1, GPRC5B, BHLHE41, FRY, TRIM2, MKNK1, IPO13, CD74, VTCN1, CSTA, MAGEA3, SPARC, S100A8, COL6A1, CLC, ATF3, MSLN, IGFBP5, SLCO3A1, SULF1, 1060P11.3, COL11A1,
CALM3, EMP1, MAL, ABHD4, AEBP1

Decreased expression (26):
ACAT1, AGR2, ATP1B1, BMI1, CXCL12, EZH2, FABP5, GALC, HMGB3, HSPB8, IGFBP4, IGLV2-23, IRF8, JPT1, MAP7, MGLL, MTERF3, NNMT, NPY, RBM47, RET, SPATS2L, TFF1, TFF3, UBE2A,
XBP1
